Organism: Homo sapiens
Source: Enrichr library LINCS L1000 Chem Pert
Set type: genes differentially expressed after treatment with a drug or compound
Resource: https://clue.io/

Up-regulated or higher (51):
- CACNB1 (calcium voltage-gated channel auxiliary subunit beta 1)
- CTBP2 (C-terminal binding protein 2)
- DKK3 (dickkopf Wnt signaling pathway inhibitor 3)
- CAPN6 (calpain 6)
- DAP (death associated protein)
- GRIN1 (glutamate ionotropic receptor NMDA type subunit 1)
- IGHM (immunoglobulin heavy constant mu)
- AGXT (alanine--glyoxylate aminotransferase)
- HTRA1 (HtrA serine peptidase 1)
- HOXD3 (homeobox D3)
- OGFOD2 (2-oxoglutarate and iron dependent oxygenase domain containing 2)
- KAZALD1 (Kazal type serine peptidase inhibitor domain 1)
- CD24 (CD24 molecule)
- HGF (hepatocyte growth factor)
- CPNE6 (copine 6)
- DNTTIP2 (deoxynucleotidyltransferase terminal interacting protein 2)
- CHRNG (cholinergic receptor nicotinic gamma subunit)
- PIK3R3 (phosphoinositide-3-kinase regulatory subunit 3)
- ARRB2 (arrestin beta 2)
- RBKS (ribokinase)
- COL4A3 (collagen type IV alpha 3 chain)
- CDC14A (cell division cycle 14A)
- APEX1 (apurinic/apyrimidinic endodeoxyribonuclease 1)
- DBP (D-box binding PAR bZIP transcription factor)
- IGF2R (insulin like growth factor 2 receptor)
- MAP2K2 (mitogen-activated protein kinase kinase 2)
- GYS1 (glycogen synthase 1)
- IL17RB (interleukin 17 receptor B)
- FRS2 (fibroblast growth factor receptor substrate 2)
- GABRP (gamma-aminobutyric acid type A receptor subunit pi)
- ATG3 (autophagy related 3)
- ATP2B1 (ATPase plasma membrane Ca2+ transporting 1)
- WASHC3 (WASH complex subunit 3)
- SERPINA6 (serpin family A member 6)
- ATP2A3 (ATPase sarcoplasmic/endoplasmic reticulum Ca2+ transporting 3)
- GAPDH (glyceraldehyde-3-phosphate dehydrogenase)
- CLEC1B (C-type lectin domain family 1 member B)
- ZNF10 (zinc finger protein 10)
- GP2 (glycoprotein 2)
- CD7 (CD7 molecule)
- CFLAR (CASP8 and FADD like apoptosis regulator)
- ALDOA (aldolase, fructose-bisphosphate A)
- ADARB1 (adenosine deaminase RNA specific B1)
- LINC00574 (long independently transcribed non-coding RNA 574)
- CIB2 (calcium and integrin binding family member 2)
- STX1A (syntaxin 1A)
- NCR3 (natural cytotoxicity triggering receptor 3)
- FOXM1 (forkhead box M1)
- INTS3 (integrator complex subunit 3)
- ASAP3 (ArfGAP with SH3 domain, ankyrin repeat and PH domain 3)
- ASAP2 (ArfGAP with SH3 domain, ankyrin repeat and PH domain 2)

Down-regulated or lower (108):
- ABCA5 (ATP binding cassette subfamily A member 5)
- ABCA6 (ATP binding cassette subfamily A member 6)
- ADAM17 (ADAM metallopeptidase domain 17)
- ADCY2 (adenylate cyclase 2)
- AFF1 (ALF transcription elongation factor 1)
- AGAP2 (ArfGAP with GTPase domain, ankyrin repeat and PH domain 2)
- AKAP13 (A-kinase anchoring protein 13)
- ALMS1 (ALMS1 centrosome and basal body associated protein)
- ANK1 (ankyrin 1)
- APOC4 (apolipoprotein C4)
- APOL1 (apolipoprotein L1)
- ARID4B (AT-rich interaction domain 4B)
- ASB4 (ankyrin repeat and SOCS box containing 4)
- ASF1B (anti-silencing function 1B histone chaperone)
- ASGR2 (asialoglycoprotein receptor 2)
- ATF7IP2 (activating transcription factor 7 interacting protein 2)
- B3GAT1 (beta-1,3-glucuronyltransferase 1)
- BLK (BLK proto-oncogene, Src family tyrosine kinase)
- BMP8B (bone morphogenetic protein 8b)
- C6orf62 (chromosome 6 open reading frame 62)
- CACNB2 (calcium voltage-gated channel auxiliary subunit beta 2)
- CAPG (capping actin protein, gelsolin like)
- CAPN10 (calpain 10)
- CCL5 (C-C motif chemokine ligand 5)
- CD33 (CD33 molecule)
- CD40 (CD40 molecule)
- CEP170 (centrosomal protein 170)
- CFAP68 (cilia and flagella associated protein 68)
- CGGBP1 (CGG triplet repeat binding protein 1)
- CLEC7A (C-type lectin domain containing 7A)
- CMAS (cytidine monophosphate N-acetylneuraminic acid synthetase)
- CMPK1 (cytidine/uridine monophosphate kinase 1)
- CNIH4 (cornichon family member 4)
- COA1 (cytochrome c oxidase assembly factor 1)
- CPNE3 (copine 3)
- CRLF1 (cytokine receptor like factor 1)
- CRYGC (crystallin gamma C)
- CUL4B (cullin 4B)
- CXCL9 (C-X-C motif chemokine ligand 9)
- CYP39A1 (cytochrome P450 family 39 subfamily A member 1)
- CYP4B1 (cytochrome P450 family 4 subfamily B member 1)
- EIF5A (eukaryotic translation initiation factor 5A)
- EPAS1 (endothelial PAS domain protein 1)
- EPOR (erythropoietin receptor)
- ERAP1 (endoplasmic reticulum aminopeptidase 1)
- ESR1 (estrogen receptor 1)
- FAM184A (family with sequence similarity 184 member A)
- FGA (fibrinogen alpha chain)
- FN1 (fibronectin 1)
- FNDC3A (fibronectin type III domain containing 3A)
- FZD7 (frizzled class receptor 7)
- GCAT (glycine C-acetyltransferase)
- GJD2 (gap junction protein delta 2)
- GLUL (glutamate-ammonia ligase)
- GPAA1 (glycosylphosphatidylinositol anchor attachment 1)
- GPR22 (G protein-coupled receptor 22)
- H1-6 (H1.6 linker histone, cluster member)
- H2BC8 (H2B clustered histone 8)
- HDGFL3 (HDGF like 3)
- HEMK1 (HemK methyltransferase 1, mitochondrial release factors N(5)-glutamine)
- HGD (homogentisate 1,2-dioxygenase)
- HLA-DOA (major histocompatibility complex, class II, DO alpha)
- HSPA13 (heat shock protein family A (Hsp70) member 13)
- IFNW1 (interferon omega 1)
- IGF1R (insulin like growth factor 1 receptor)
- IL15 (interleukin 15)
- ITCH (itchy E3 ubiquitin protein ligase)
- ITGA1 (integrin subunit alpha 1)
- ITGA8 (integrin subunit alpha 8)
- ITM2B (integral membrane protein 2B)
- KCNB2 (potassium voltage-gated channel subfamily B member 2)
- KCND3 (potassium voltage-gated channel subfamily D member 3)
- KCNK7 (potassium two pore domain channel subfamily K member 7)
- KIF18B (kinesin family member 18B)
- KLRC3 (killer cell lectin like receptor C3)
- LHX1 (LIM homeobox 1)
- LMF2 (lipase maturation factor 2)
- LOC100508797
- MAP4K5 (mitogen-activated protein kinase kinase kinase kinase 5)
- MAPRE3 (microtubule associated protein RP/EB family member 3)
- MKNK1 (MAPK interacting serine/threonine kinase 1)
- MOG (myelin oligodendrocyte glycoprotein)
- NPY (neuropeptide Y)
- NR3C1 (nuclear receptor subfamily 3 group C member 1)
- NUP153 (nucleoporin 153)
- NUSAP1 (nucleolar and spindle associated protein 1)
- P2RY13 (purinergic receptor P2Y13)
- PDIA3 (protein disulfide isomerase family A member 3)
- PIP4K2A (phosphatidylinositol-5-phosphate 4-kinase type 2 alpha)
- PLXND1 (plexin D1)
- PNOC (prepronociceptin)
- PPP1R9A (protein phosphatase 1 regulatory subunit 9A)
- PRKCI (protein kinase C iota)
- PWP1 (PWP1 homolog, endonuclein)
- PYGL (glycogen phosphorylase L)
- RAB11FIP2 (RAB11 family interacting protein 2)
- RARB (retinoic acid receptor beta)
- STAMBP (STAM binding protein)
- TEX41 (testis expressed 41)
- TNK2 (tyrosine kinase non receptor 2)
- TRAM2 (translocation associated membrane protein 2)
- TXNRD1 (thioredoxin reductase 1)
- WWOX (WW domain containing oxidoreductase)
- ZNF148 (zinc finger protein 148)
- ZNF783 (zinc finger protein 783)
- ZNF83 (zinc finger protein 83)
- ZNHIT2 (zinc finger HIT-type containing 2)
- ZNHIT6 (zinc finger HIT-type containing 6)

Gene set: CPC006 NCIH596 6H-BRD-A62809825-10.0
